# A549 BELINOSTAT 1ΜM 24H

Organism: Homo sapiens
Source: Enrichr library Sciplex Drug Perturbation Signatures 2025
Set type: genes differentially expressed after treatment with a drug or compound
Resource: https://jaspar.elixir.no/

Up-regulated or higher (500):
AAK1, AAMDC, ABL2, ABTB2, ABTB3, ACTN4, ADAM10, ADAM9, ADGRG6, AFF1, AFG2A, AGFG1, AGTPBP1, AHNAK, AHNAK2, AHR, AKAP13, AKR1B1, AKR1C1, AKR1C2, ALDH1A1, ALDH1A2, ALPK2, ANXA1, AP1S3,
AP2A1, AP2M1, AP2S1, APBB2, APLP2, APMAP, APP, AREG, ARHGAP18, ARHGAP5, ARID5B, ARMC9, ARMH1, ARPC2, ARPC5L, ASCC2, ASPH, ATAD1, ATP1A4, ATP1B1, ATP2B1, ATP2B4, ATP6AP1, ATP6AP2, ATP6V0A1,
ATP6V0E1, ATP8B1, ATXN1, AUTS2, BABAM2, BASP1, BAZ2A, BCAM, BCL2L1, BIRC3, BLVRB, BMERB1, BMPR2, BORCS5, BSG, BTG1, C2CD3, CADM1, CADM2, CALR, CALU, CAMK2D, CAMKMT, CAV1, CAVIN1,
CCDC88A, CCNYL1, CD59, CD81, CDA, CDC42BPA, CDC50A, CDH2, CEMIP2, CENPB, CHML, CHST11, CLEC16A, CLPTM1, CLPX, CLTB, CLTC, CLU, CMIP, CNTN1, COL26A1, COL4A4, COL4A6, COX6A1, CPEB4,
CPM, CRIM1, CST3, CTIF, CTNNAL1, CTSA, CTSD, CXCL5, CYB5B, CYB5D2, CYP24A1, CYTH1, CYTH3, DAD1, DAPK1, DCBLD2, DCLK2, DDX24, DGAT1, DKK1, DLC1, DLGAP4, DNAJC1, DNM3, DOCK4,
DPP9, DPYSL2, DST, DUSP16, DUSP5, EDA, EEA1, EEF2, EFNA5, EGFR, EGR1, EIF4G3, EML2, EML6, ENAH, ENOX1, EPAS1, EPS15, EREG, ERGIC1, EXOC6B, EXT1, EYA4, EZH1, FAM13B,
FAM81A, FAT1, FBXL20, FBXO32, FBXO36, FBXO46, FBXW7, FGA, FGB, FGD6, FGF13, FGG, FLNA, FLRT3, FMNL2, FNDC3B, FOXO1, FRAS1, FRK, FRMD5, FSCN1, FTH1, GDA, GDE1, GLIS3,
GLS2, GLYR1, GPC6, GPRC5A, GRN, GTF2A2, GTF2IRD1, GTF3C1, GULP1, HABP4, HADHA, HEATR1, HEATR5A, HERC1, HERC4, HIBADH, HIF1A, HKDC1, HNRNPLL, HOMER2, HPGD, HS2ST1, IER3, IGF1R, IGF2BP2,
IGF2R, IL18, IP6K1, IQCJ-SCHIP1, IRAK2, ITGAV, ITGB1, ITPR2, JAZF1, KCNK1, KDM5B, KHDRBS1, KLHDC10, KLHL29, KMT2C, KPNA6, KRT18, KRT19, KRT8, KTN1, KYNU, LAMP2, LAPTM4B, LGALS1, LIMCH1,
LMO7, LOC112694756, LPCAT3, LPP, LURAP1L, LXN, LYST, MACF1, MACROD2, MAML2, MAML3, MAP1B, MAP3K14, MAP3K3, MARCKS, MBNL1, MEIS2, MEIS3, MFGE8, MFSD1, MICU1, MINDY2, MKLN1, MLEC, MLF1,
MLLT3, MMAB, MMP15, MTF2, MYH10, MYH9, MYL12B, MYL6, MYO1B, MYO1E, MYOF, NBEA, NCEH1, NCOA3, NCOA7, NDRG3, NEBL, NECTIN2, NECTIN3, NHERF1, NHS, NIBAN2, NMT2, NPC2, NQO1,
NR3C1, NR5A2, NR6A1, NRG1, NRIP1, NSMCE2, NTN4, NUDT5, NXN, OAZ1, OPN3, OS9, P4HA2, P4HB, PAPSS2, PARD6B, PAWR, PBX1, PBXIP1, PCDH9, PCLO, PCSK5, PCYOX1, PDE4B, PDE4D,
PDK4, PDLIM1, PDLIM5, PDZD8, PEG10, PGRMC2, PHLDB2, PIAS1, PIGM, PIP5K1A, PKM, PLCD3, PLIN3, PLOD2, PLPP1, PLSCR4, POLR2L, POTEF, PPARG, PPFIBP1, PPM1H, PPP1R10, PPP3CA, PRAG1, PRDX1,
PREPL, PRKCSH, PRKD2, PRPF40A, PRSS23, PTBP3, PTEN, PTGR1, PTGS2, PTP4A1, PTPN1, PUM1, QKI, RAB11FIP1, RAB31, RABAC1, RABEP1, RACK1, RAD51B, RBM20, RBMS1, RBMS2, RCAN2, RDX, RERE,
RHBDD2, RIMS2, RNASEK, RNF167, RNF168, RNF24, ROCK2, RORA, RPL10A, RPL11, RPL18, RPL23, RPL28, RPL29, RPL38, RPL8, RPLP1, RPLP2, RPS2, RPS3, RPS4X, RPS5, RPS8, RRAS, RSPO3,
RTN3, RTN4, RTTN, RUVBL2, S100A6, SAMD12, SAMD4A, SARAF, SCD, SCGB1D1, SECISBP2L, SEMA3A, SEMA3C, SENP7, SERPINE1, SEZ6L2, SFMBT2, SFTPA2, SHC1, SKAP2, SLC1A5, SLC25A39, SLC2A13, SLC2A3, SLC38A10,
SLC6A4, SLFN5, SLIT3, SLMAP, SMAD2, SMAD3, SNF8, SOAT1, SORT1, SPRED2, SPTBN1, SQSTM1, SRGAP1, SSBP2, STAT3, STOM, STYX, STYXL1, SYAP1, SYP, TAC4, TAF13, TANC1, TAOK3, TAX1BP1,
TBC1D12, TCF7L2, TES, TFPI2, TGFB2, TGFBI, TGFBR2, TGFBR3, TGIF1, TGM2, TIMP2, TJP1, TLN1, TM7SF2, TMBIM6, TMCO1, TMED8, TMEM123, TMEM33, TMEM9, TMTC2, TMTC3, TNFRSF21, TNFSF15, TNFSF9,
TOP2B, TOR1AIP2, TPI1, TRAM1, TRIO, TSPAN5, TTC1, TTC7A, TUBD1, TUBGCP2, TXNRD1, UACA, UBA1, UBE2D3, UBE2H, UBE4A, UBL4A, UBLCP1, UGCG, UGDH, UNC13A, URB1, USP25, USP49, USP9X,
UTRN, VCL, VDAC2, VEZT, VMP1, VPS53, VTA1, WASHC4, WDR26, WNT7B, WWC1, WWC2, WWC3, XPNPEP3, YWHAB, ZBTB11, ZFC3H1, ZFP36L1, ZMYND8, ZNF217, ZNF277, ZNF281, ZNF367, ZNFX1, ZNHIT1

Down-regulated or lower (500):
ABCC1 ABCC2 ABCC3 ACACA ADCY8 ADNP AGAP1 AGR2 AHI1 AKR1B10 ALDH3A1 ALDH3A2 ALDH3B1 ANKRD11 ANKRD17 ANKRD44 ANXA2 ANXA4 ARB2A ARFGEF2 ARHGAP11B ARHGAP21 ARHGAP26 ARHGEF28 ARID1B
ARID2 ARID4B ARL15 ASAP1 ASH1L ASPM ATAD2 ATAD2B ATAD5 ATE1 ATOSA ATP2A2 ATRX AVEN AVL9 B4GALT1 BAIAP2L1 BAZ1A BAZ1B BAZ2B BBX BCAS3 BIRC6 BMPR1B BPTF
BRAF BRCA1 BRIP1 C5 CA12 CAAP1 CACNA1D CACNA2D1 CALD1 CAMSAP2 CANX CCAR1 CCDC138 CCDC91 CD44 CD99L2 CDC27 CDCA2 CDK12 CDK13 CDKAL1 CDR2 CEACAM6 CENPF CENPK
CENPP CERS6 CHD3 CHD9 CKAP4 CKAP5 CLASP2 CLDN2 CLIP1 CLMN CMSS1 CMTM4 CNTNAP3 CNTNAP3B COMMD1 COP1 CP CPLANE1 CPLX2 CPT1A CREBBP CSGALNACT1 CSPP1 CTBP2 CTSL
CUEDC1 CUX1 CYFIP1 CYP20A1 CYRIB DDB2 DDX17 DDX46 DHDDS DHRS3 DIAPH2 DIAPH3 DNAJC5 DNAJC7 DNM1 DOCK1 DOCK10 DPY19L1 DSTN EBF1 ECE1 ECPAS EEF1D EGLN1 EHBP1
EIF3A EIF4B EIF4G1 ELMO1 ENO1 ENOSF1 EPB41 EPB41L1 EPS8 ERC1 ERCC6L2 EXOC4 EXOC6 FADS2 FAF1 FAM168B FAM222B FANCA FANCC FANCI FBXL17 FBXO11 FBXO17 FCGBP FCHSD2
FHIT FLVCR1 FNBP4 FUS FYCO1 GALNT10 GALNT15 GAPDH GCLC GCLM GEN1 GGNBP2 GLG1 GMDS GMPS GNAQ GNB1 GNPDA1 GPATCH8 GPCPD1 GPRIN3 GRAMD1A GRAMD1B GTF2I HDAC8
HDGF HDLBP HECW1 HERC2 HGD HIP1 HNRNPUL1 HSPA8 IARS1 IBTK IDE IGF2BP1 IGFBP3 IGFBP4 IGSF11 IMMP2L IMMT INTS2 INVS IQCB1 IQGAP2 IRS2 ITFG1 ITFG2 ITGB5
JMJD1C KANK1 KANSL1 KAT6B KATNBL1 KDM3B KIAA0319L KIAA1549 KIF13A KIF13B KIF18B KMT5B KNTC1 KPNB1 KRT81 LARGE1 LGALS12 LIMS1 LITAF LMNA LPAR1 LPGAT1 LRIF1 LRMDA LRP5
LRP6 LRRFIP2 LRRK1 LYPLA1 MAP3K20 MAP4K3 MAST4 MCM8 MCPH1 MCU MDM2 MED13 MED13L MEGF9 METTL16 METTL8 MGST1 MISP MKI67 MLPH MON2 MORF4L1 MPG MSI2 MTDH
MTHFD1L MTUS1 MUC5AC MUC5B MYADM MYO10 MYO18A MYO19 MYO1D NAMPT NAP1L1 NCAPD2 NCOA1 NCOA2 NCOA6 NCOR1 NDUFAF6 NEDD4 NEMF NEO1 NETO2 NF1 NFIA NHSL1 NINL
NLN NOSTRIN NPAS2 NR2C2 NRP1 NSD1 NSD2 NSRP1 NUCKS1 NUP160 NUP210 NUP98 NUSAP1 OPA3 OPHN1 OSBPL10 PACS1 PACSIN2 PAFAH1B1 PAPPA PARD3B PARP4 PATJ PCCA PCDHB16
PCED1B PCSK6 PDE10A PDE7A PDE7B PDE8A PDIA6 PDS5A PER2 PFN1 PHACTR4 PHC3 PHGDH PHLPP1 PIGU PIK3CB PLCH1 PLD5 PMEPA1 POLA1 POLR1A PON2 PPP1R9A PPP4R3B PRC1
PRKCA PRPF3 PRPF8 PRR11 PRRC2B PSD3 PTK2 PTPN12 PTPRM PUM2 PUS7 R3HDM1 RAB10 RAB22A RAB3GAP2 RABEPK RALY RAP1GAP2 RAPH1 RBBP8 RBFOX3 RBL1 RBM39 RBM6 RBPMS
RC3H1 REV1 RHPN2 RICTOR RILPL1 RIN2 RNF19A RNF213 RPAP2 RPH3AL RPL23A RPRD2 RPS11 RRBP1 RREB1 S100A4 SCFD1 SEPTIN9 SESTD1 SETBP1 SFXN5 SH2D4A SH3PXD2A SH3RF1 SH3RF2
SHANK2 SHLD1 SHLD2 SIK3 SIPA1L3 SKIL SLC12A2 SLC22A3 SLC23A1 SLC25A13 SLC25A2 SLC30A5 SLC39A11 SLC3A2 SLC41A2 SLC45A4 SLC7A11 SLC7A5 SMAD6 SMG6 SMIM44 SOS1 SPATS2 SPECC1 SPPL2A
SRBD1 SREBF2 SRRM2 SRSF4 ST3GAL3 ST6GAL2 STAU2 STIL STK24 STRN3 STX8 SUCLG2 SUGP2 SVIL SYNE2 SYNRG TACC1 TACC2 TAF15 TANGO6 TAOK1 TASOR2 TBC1D5 TBC1D8 TBK1
TBL1X TCF25 TET3 TFCP2 TFPI THSD4 TLK1 TM4SF20 TM4SF4 TM9SF3 TMCC1 TMEM117 TMEM156 TMOD3 TMPRSS4 TMSB10 TNS3 TOP2A TP63 TPM4 TRA2A TRAF3 TRAP1 TRAPPC12 TRERF1
TRIM37 TRIP12 TRPM7 TSEN2 TTC17 TTC28 TUBA1B TUBB TUBB4B TUBGCP5 UBA2 UBAP2 UBE2R2 UBTF UCK2 UGGT2 UIMC1 UNC13B UNK URI1 USP34 USP36 UTP20 VCAN VIM
VPS35L WAC WDFY3 WDR33 WIPF1 WWOX WWTR1 XIAP XPO1 XRCC5 YWHAE YWHAQ YWHAZ ZBTB20 ZCCHC7 ZFX ZNF280D ZNF609 ZNF618 ZNF638 ZNF644 ZNF652 ZNRF3 ZRANB3 ZZZ3
